Organism: Mus musculus (genes given as human orthologs)
Source: ChEA3 benchmark signatures
Content: genes that go down after a single transcription factor is knocked out, knocked down or overexpressed (GEO study)

Genes (305):
SPARC, IPO7, RBPJ, YWHAQ, EIF5, TMSB10, SLC25A4, MTHFD2, RUVBL2, RPA1, CRIPTO, PTMA, FBXO15, TRIM28, HNRNPAB, NANOG, PSMC6, RSL1D1, VIM, ASNS, S100A11, DNMT3L, CFDP1, KLHL13, HSP90B1,
MORC1, ERAS, PRPS1, URI1, SLC3A2, TET2, FN1, CCNB1, TUBB2B, UCHL3, XPOT, MATR3, GSPT1, RPS11, HMGB1, TMED2, PABPC1, PHC1, SLC29A1, LARS1, ZWILCH, PCNA, GPX4, UBR5, NOP10,
CTH, SFPQ, LAP3, CCNA2, IMPDH2, GART, RPL12, PPP1CC, H3-3B, ACTR3, CTNNAL1, NCKAP1, PSAT1, ERH, GOT1, AKAP12, CLTC, ACTG1, UBE2S, L1TD1, KLF2, CHCHD2, CSNK1A1, SAP30, JARID2,
RPL38, RPS6KA6, TIPIN, EGR1, TCEA1, PSMD8, HSP90AB1, SRSF5, UQCRC1, CCT6A, EMG1, MID1, RPS15, S100A6, EEF1A1, PRPF8, PSMB7, RARS1, EIF4B, RPL9, SLC2A3, SINHCAF, EIF4A1, IPO5, RPL37A,
HNRNPA1, GAPDH, RPS28, WDR1, EIF3B, TIMM23, GARS1, MLF2, PARP1, COPS2, IVNS1ABP, COX5B, CSDE1, ZFP42, EIF4A2, HSPE1, UBE2A, SNRPA1, EIF5A, SET, IARS1, BSG, ADNP, RSL24D1, HNRNPH1,
NSUN2, SOX2, SLC25A5, RPS2, LEFTY1, HNRNPF, RPL41, PUM1, DARS1, PSMA2, MRPS18B, MANBA, HSPB1, NID2, ASH2L, ENAH, EEF1E1, ACTB, PPIA, POU5F1, RPS4XP3, PSMB5, RPL23, MYL12A, KLF5,
UBC, BANF1, ACTN4, SMARCA5, CANX, COX5A, SULF2, ATP5F1B, TEX10, ARF6, SNX2, HK2, ARHGAP11A, RANBP1, HIGD2A, TNS3, OAZ1, EIF2S2, RPL11, AMD1, HMCES, MRPL24, METTL5, RPS14, NOCT,
SNHG3, ATP5F1A, CTBP2, MTF2, PDHA1, RPL26, CAPRIN1, CD9, PHLDA2, PAICS, HSPH1, HAT1, RPL36AL, EIF3A, MSH6, ARL6IP1, QDPR, POLR2M, GPX1, QRICH1, RRM2, SPP1, UQCRB, SMC3, H2AZ1,
SNRPD3, LGALS1, UBE2C, GCSH, NARS1, PSMA4, NASP, MORF4L2, SP1, CTNNB1, SUMO2, UPP1, RPL19, RAB5A, MARS1, TARS1, STMN2, SNU13, NUP205, IFITM1, FAF1, BRIX1, RPS26, CACYBP, USP7,
PSMD2, NUFIP2, TCP1, CCT2, HAX1, CEP55, COX4I1, MRPL45, PSMD14, SP3, RPL27A, HSPD1, USP1, EED, EIF3D, RPL28, ETV5, CKB, DPPA2, HSPA9, MORF4L1, OOEP, GET3, NEDD4, PSPH,
ACOT9, TRIP12, BEX1, MCM4, RPL32, PSMD1, NME2, RPL7A, CAPZA1, MYCN, MAPK1IP1L, G3BP2, HSP90AA1, RPL35A, MYL6, RIF1, BZW1, EIF4E, CHCHD10, SGK1, NUCLEOLIN, UBA52, MCM5, EIF1, TET1,
NAA15, NPM1, PFN1, IFITM3, TDH, TOMM40, RPL24, PTGES3, RPL39L, MREG, JADE1, MTM1, XPO1, DDX3X, SNRPD2, SARS1, IFITM2, GNG3, PPP4C, CDC5L, GAB1, NDUFB4, SRSF1, TMSB4X, HNRNPU,
TOP2A, ADSS2, CUL4B, ATP11B, SOCS3

Experiment: NEUROG3 OE MOUSE GSE3653 CREEDSID GENE 2289 DOWN
